Organism: Homo sapiens
Source: Harmonizome dataset CM4AI KOLF21J CRISPRi Gene Perturbation Atlas
Set type: gene perturbation
Association: gene-gene perturbation associations by differential expression of gene A following perturbation of gene B
Measurement: gene expression by RNA-seq

Increased expression (325):
ADAMTS15, PPP1R14C, CACNA1I, CCDC73, MAP4K1, KDM6B, SIRT4, TOM1L2, MAN2A2, CA9, DKK2, SEC14L6, PEAR1, CCDC62, SLC22A25, GDF5, TEF, DXO, MUC6, TMEM79, SMTNL1, CAPN3, FKBP6, CLCN1, IL4I1,
SPDYE12, SERPINB5, ALG1L2, FGF20, LOC124904542, PEX39, CIMAP2, G0S2, SCN2A, PGGHG, SLA2, PLA2G6, HELB, MUC1, KNG1, TTC21A, MYO7A, CD160, LRRTM2, IGFL4, SLC16A11, DUXB, GNLY, NXPH3, PARP3,
TRIM10, FAM167A, OR1I1, SLC6A2, ADRB2, SLC5A7, PNMA6A, PKP1, SLC39A4, HSBP1L1, SFTPB, F7, CACNB3, VWC2L, CRH, FAM229A, TMEM82, HIPK4, STOML1, NPIPA7, ABI3BP, ARSA, ZNF239, UPB1, MDH2,
MYBPC1, TMEM191C, UCP3, CSTL1, PAX3, HSD3B7, DMRTC1B, LIN37, SSMEM1, FCRL5, MYCT1, GNRHR, RASL10A, LOC124900192, SIM1, HEYL, FRG2C, TBC1D3L, RSPH4A, APOBEC3G, APOBEC3H, ADRB1, IGSF23, WDR64, PROC,
NHLH1, HTR3B, LEKR1, VN1R1, ALX1, LOC124906010, INSYN1, ZNG1F, CFAP73, IQCN, SPEM2, JHY, GPRASP3, VEGFD, CPHXL2, ANGPTL8, ALDOB, OTOA, CCER2, SLC22A1, ASIC4, LSG1, ACTL10, TMEM229A, IZUMO1,
OR2A1, LBHD1, FAM153A, FAM3D, SLC22A16, KLHL32, NDRG1, MEI4, HLF, CD7, INHBA, OAS3, OR1F1, GPR82, PACSIN3, PLEK2, ARHGAP15, PLB1, CNTFR, OR2A12, SCRT2, TMCO6, SUMO4, ULBP3, FAM178B,
PEX12, CLDN9, KIRREL2, FGF11, GSTT2B, BTNL2, C11orf96, ARR3, ANKRD65, GLOD4, PRM1, CALHM2, TDRD10, TPSB2, CD52, HTR1E, CLEC4C, SNX31, RAP1GAP, RGS14, POTEI, KANK4, CALML5, ROR1, PKLR,
ERMN, ZHX1, JMJD4, PMP2, LRRC36, STAB2, SCT, GP1BB, A3GALT2, PCDHGA7, PCDHGA8, SMIM18, SCNN1D, MORN5, GSTA3, IP6K3, CTSS, PRTN3, DAW1, DND1, NMBR, RIN3, ESPNL, CASQ1, EOMES,
ZGLP1, CFAP61, MCCD1, ALOXE3, RUMY3, PLEKHN1, NRIP2, DDIT3, GRIN3A, SLC22A24, RNF128, TEX11, CFAP44, HLA-DQA1, MESP2, CEL, TTC22, FGF4, PSTPIP1, ZNF774, KIF12, MYOZ1, SPX, DNAH8, GPRC5A,
KCNK15, ANGPTL7, GRM1, PYGM, PPP1R36, ICAM2, ZC3H11B, SLC37A2, PTGS1, MYO16, CLEC14A, CAND1, AIPL1, ARID5A, TECTA, PANO1, CNTN2, PRPH2, CD226, PADI4, LCP2, AGBL4, CLCNKB, CLCNKA, PARP15,
A1CF, SYTL3, CD80, SLC28A1, PTPN7, CD8A, FRMPD1, GPNMB, CGA, SLCO1C1, PDE10A, B3GNT4, CDHR1, TSSK3, AHNAK2, CRYAB, RMI2, PRPF31, ABHD10, LIN54, KBTBD12, NPIPB4, NBDY, SOD3, BMPER,
RFX4, EBI3, PEBP4, ARSD, EDNRB, NOVA1, PTPRO, APCDD1L, SDCBP2, CDH23, NPHP1, FBXO8, CORT, TVP23A, BDNF, CDC25A, TLN1, DNAAF2, UBXN6, GEMIN7, CAPRIN2, NEXMIF, ULK4, DUSP14, ARMCX2,
CEP104, VEPH1, PCNT, IMP4, HMCN1, DNHD1, TCEAL4, LIN7C, KIF5B, VAT1, EMG1, ELP2, STAP2, TSPAN18, UPRT, UNG, WDR59, STRIP1, R3HCC1L, CYBC1, CASTOR2, TNFSF11, SPAST, TRPC4AP, RPGRIP1L

Decreased expression (134):
PHKG1, TMEM278, CCDC191, DACT1, PCTP, TMEM74B, DUSP28, CCDC154, FNDC4, EFHC1, ZNF57, RHEBL1, LDHD, MRPS26, HRK, SUFU, CIART, SLC44A4, TMEM215, MMP14, ZNF829, FSTL5, PRLR, C16orf89, HDIP1,
STAG3, LIG4, TAGLN3, ITM2C, KLK8, TAF1C, ZNF449, SLC1A2, ADPRHL1, GPX7, GPD1L, NTN1, STAT2, TMEM266, H2AC4, TNFRSF1B, MROH8, GTF2IRD2B, NEDD9, SCRN3, PP2D1, FBXW12, SRSF12, PROCR, CATSPERG,
PNPLA6, MATN3, ADAMTS14, GREB1L, TUSC1, SSH3, NDC1, ARHGAP11B, RPS6KB2, GALNT13, CIAO2A, PIGV, PPIL6, PCBP4, SMU1, SLAIN1, TMED7, BOLA3, NAA38, UHRF2, KLHDC3, LRP4, EIF1AD, PRDX3, UBE2S,
BCLAF3, VIM, NAP1L1, PTPN23, DCUN1D3, ADHFE1, SCN9A, SURF1, SPTBN4, FLT3, PIK3IP1, PKD2L2, FASTKD3, MMP9, MCM3, ZBED4, HAGHL, FYB2, CDH24, TMEM234, CBX4, GRIK3, RPRM, USP48, CEP131,
MCMDC2, TCTA, WNT3, TRIM69, PZP, PLIN4, MED24, PPP5C, ATP6V1B2, FABP5, ZBTB40, LCORL, GCK, GMDS, ZFP69B, CCDC102B, GNL2, TUBB4A, C19orf44, KIF1C, ZC3H6, SNORC, C4orf36, KLHL14, ILDR1,
IER3, ORC6, BICD2, CCDC107, TRIM14, CSNK2A1, BABAM1, TGS1, INTS1

Gene list: SOGA1
suppressor of glucose, autophagy associated 1.  (NCBI Entrez Gene Database, 140710)
